Gene set: HSPA1A
Species: Homo sapiens
Database: Harmonizome dataset LINCS L1000 CMAP CRISPR Knockout Consensus Signatures
Description: heat shock 70kDa protein 1A. This intronless gene encodes a 70kDa heat shock protein which is a member of the heat shock protein 70 family. In conjuction with other heat shock proteins, this protein stabilizes existing proteins against aggregation and mediates the folding of newly translated proteins in the cytosol and in organelles. It is also involved in the ubiquitin-proteasome pathway through interaction with the AU-rich element RNA-binding protein 1. The gene is located in the major histocompatibility complex class III region, in a cluster with two closely related genes which encode similar proteins. [provided by RefSeq, Jul 2008] (NCBI Entrez Gene Database, 3303)
Link: https://ncbi.nlm.nih.gov/gene/3303
Set type: gene perturbation
Association: gene-gene associations by differential expression of gene A following perturbation of gene B
Measurement: gene expression by L1000 assay

Increased expression (249):
DAXX, MAGEA3, WDR7, GRB7, BAMBI, MT1G, CXCL13, FGFR3, MRTFB, EPCAM, PLK1, CHN1, LY96, XIC, MRPL40, DRC9, SLC26A3, EFHD1, GPRC5B, CLDN8, MT1X, EIF2S3, C1orf54, HSD11B2, C1orf115,
BHLHE41, ALCAM, RCAN1, SAP30, DEFB1, BTK, GNA11, UCP2, JCHAIN, IMPDH2, COX7B, RGCC, GJA1, CYBRD1, NT5E, DLK1, NDUFB5, MT1E, RALB, SERPINA1, FGFR2, DCXR, GARS1, MPHOSPH6, TMT1A,
CLDN10, ZNF395, ID3, PLAAT4, IFT25, MRPS16, H1-2, GPNMB, RGS4, GLUD1, CASP2, TIMM17B, MT2A, COX5B, MT1H, LOXL2, ETHE1, POU2AF1, BIK, MARCKS, PLGRKT, BASP1, LAGE3, SEPTIN11, EVI2A,
MT1F, CHMP5, FXYD3, PRSS21, ATP5MJ, SSR3, ECI2, ADAMDEC1, ATP6V1H, SRGN, ADI1, TNFSF10, CHN2, H2BC5, KCNN4, PDE2A, UXT, ZNF267, DDT, FGFR4, TIMM22, CAMK2N1, TMEM59, ASRGL1, PCK1,
ERI2, GRAMD2B, PRPS2, LMO2, GUCY2C, COG7, EPS8, MDK, CRK, ANO10, ARL4A, HILPDA, POLE2, SPRED2, LYPLA1, UQCRC1, CAV2, CCNE2, ADD3, LITAF, SHC1, TBL1XR1, MMP11, TRAPPC2L, KRT18,
UBE2C, JADE3, SLIRP, MT1HL1, PPP3CA, ENPP2, TSPAN7, CRIP1, NXT2, RAI14, IQCK, LIPT1, SMYD2, IGFBP5, NEU1, CYP27B1, UQCR10, ATP5PD, PLCG2, PEG10, IFI6, HSPH1, MYOF, MAB21L2, ADIRF,
TMEM106B, INHBB, ARL8B, ATP6V1B1, LSM5, RBBP4, H2AC8, CHIC2, ATP5MC1, NAT1, HOXB7, VWA8, SMCO4, LYRM4, RAB13, DCTN3, ZFP36L2, CDC45, SYT1, CUTA, UROS, ZCCHC2, CHPT1, PDP1, IL15,
CCK, STOM, EAF2, TMEM135, BCL2A1, EFCAB11, LARS2, ALOX5, NEDD9, RPS5, SLC44A4, PIP5K1B, GSTO1, MAFB, POLR2F, SERHL2, DHRS11, CLEC11A, IGBP1, MAT2B, PEG3, NDUFB6, THY1, RRAGA, FKBP5,
CMC2, PHB1, RPA3, DEPP1, CNIH1, PRIM1, HCRT, ATP5MC2, UQCRQ, SKIC8, ZDHHC6, PLEKHF2, CA12, CLIC2, NUPR1, SLC15A2, MUC16, PON2, AP3S1, SOCS1, FAF1, SH3BGRL, PFN2, GLUD2, COMMD9,
UQCRC2, GPI, MRPL19, TXNL1, GEMIN6, CFLAR, ETFB, QRSL1, ARL3, IFIT3, HERPUD1, MCTS1, NIPSNAP1, PDE1A, KIF18A, APOBEC3B, NAB1, HMMR, PKP4, CRIP2, GALNT10, FOLR1, CDT1, HNRNPL

Decreased expression (250):
RPS4Y1, GPX3, HSPB8, KDM5D, FHL1, TGFBI, SRC, EIF1AY, CALCA, MAP7, ALDH3A1, FMO2, CHAC1, HMGCS1, SERPINB2, RET, FSTL1, INSM1, LY6D, THBS4, S100A2, CACNA2D2, G0S2, AKAP8, ELN,
GAL, SERPINB5, BCHE, PTGIS, ADGRL2, POLR2D, CTSZ, AOX1, COQ8A, PON3, GSTA4, LGALS13, NELL2, BMP2, DDX3Y, RHOBTB3, TGFBR3, MFAP4, SPRR1B, CES1, ASCL1, EPB41L3, DUSP4, CD8A, AGT,
SIM2, SKIC2, TMPRSS11E, CRCT1, TSPYL5, ERBB3, ADH1B, DSG3, PGGHG, GNAS, TIMP3, CRYAB, HIP1, STK38, LDOC1, ACTA1, HOPX, FBLN5, REEP1, LGR5, BEX1, CALML3, KRT6A, SERPINB4, PAFAH1B1,
FGFBP1, LCN2, SNHG14, EMP1, ZBTB20, CALCB, NFATC3, AOPEP, CSK, PTPN13, PCP4, CNPY3, MN1, SPRR1A, PXDN, ANGPT1, SLC7A5, PDLIM3, TTN, ITGA8, FBN2, SPOCK2, SPRR2B, ATP1A2, CYTH1,
ALDH3A2, DES, S100A11, FMO3, LTBP1, WASHC5, CRNN, CA3, CKM, AKR1B10, TPM4, HOMER2, SERPINB3, FN1, OLFM1, CKAP4, SOX11, EPHX3, KRT13, SH3BGRL3, DCHS1, APOA2, DCLK1, TNNC1, PTP4A3,
MBL2, MMP2, SERPIND1, S100A8, STON1, TRIB3, NOTCH2NLA, QPCT, LYZ, USP47, AEBP1, SPON2, ME1, SNX7, COL4A6, S100A12, ADAM23, PHACTR2, ALB, PPBP, FBXW12, ACADVL, HSPA5, IRAK1, GNG11,
ALOX12, CDK11A, ARID4A, PRDX2, HBD, NBPF10, LCK, ANK2, ADAMTSL3, HNRNPH1, RAD23B, ALDH1A3, ADGRG2, KRT1, TARDBP, USP9Y, MB, PKP1, BHMT2, FRY, RAPSN, RASA4, GPR87, IKZF1, RXRA,
SYNM, CEACAM5, STUB1, SFRP1, PITX1, RETREG1, DACH1, CCR2, ALDH2, IVL, AGTPBP1, PRF1, DYNC1LI2, PHLDA1, DSC2, ASGR2, CCND1, SYNE3, PLIN1, HLA-C, PRUNE2, RCBTB2, MYL2, EPS8L2, NAMPT,
SNCA, NPR3, U2AF1, PCSK1, FRS2, FLRT3, GPC3, HAUS2, PDIA3, CST3, PTN, SPRR3, ABHD2, RRBP1, SLIT2, JAG1, CCNA2, ACKR3, HS3ST1, ZC3H11A, ECM1, CLDN18, GZMB, CD2, SMAD7,
EEF1A2, ETV1, P3H2, HP, CDC34, CHFR, COLGALT2, CILP, ANXA10, CLTB, DSG1, CYP1A2, GPR107, SCD5, LPIN1, CTSF, TRMT11, HNRNPH3, IL13RA2, MAT2A, DSE, GTPBP2, ADAM22, BICD2, PNN
